# bendroflumethiazide-3840

Organism: Homo sapiens
Source: Harmonizome dataset CMAP Signatures of Differentially Expressed Genes for Small Molecules
Set type: small molecule perturbation
Association: gene-small molecule associations by differential expression of gene following small molecule perturbation
Measurement: gene expression by microarray

Increased expression (98):
- POPDC3 (popeye domain cAMP effector 3)
- UCHL1 (ubiquitin C-terminal hydrolase L1)
- NOX1 (NADPH oxidase 1)
- TTC12 (tetratricopeptide repeat domain 12)
- POM121 (POM121 transmembrane nucleoporin)
- ADAM19 (ADAM metallopeptidase domain 19)
- ADCK2 (aarF domain containing kinase 2)
- ZNF324 (zinc finger protein 324)
- OR3A3 (olfactory receptor family 3 subfamily A member 3)
- FOXO4 (forkhead box O4)
- ZNF223 (zinc finger protein 223)
- CPS1 (carbamoyl-phosphate synthase 1)
- DTNB (dystrobrevin beta)
- KCNAB2 (potassium voltage-gated channel subfamily A regulatory beta subunit 2)
- GTPBP1 (GTP binding protein 1)
- ACSL5 (acyl-CoA synthetase long chain family member 5)
- TIMP3 (TIMP metallopeptidase inhibitor 3)
- AGT (angiotensinogen)
- UBXN1 (UBX domain protein 1)
- ARC (activity regulated cytoskeleton associated protein)
- ZBTB7A (zinc finger and BTB domain containing 7A)
- TMCC2 (transmembrane and coiled-coil domain family 2)
- ZCCHC24 (zinc finger CCHC-type containing 24)
- HIVEP3 (HIVEP zinc finger 3)
- PHF3 (PHD finger protein 3)
- CNN1 (calponin 1)
- KLRD1 (killer cell lectin like receptor D1)
- MEGF8 (multiple EGF like domains 8)
- OAS1 (2'-5'-oligoadenylate synthetase 1)
- WTAP (WT1 associated protein)
- PKNOX2 (PBX/knotted 1 homeobox 2)
- SH2D3A (SH2 domain containing 3A)
- PDIA2 (protein disulfide isomerase family A member 2)
- ICA1 (islet cell autoantigen 1)
- FLJ11292
- CD101 (CD101 molecule)
- CLSTN3 (calsyntenin 3)
- AIM2 (absent in melanoma 2)
- EMX1 (empty spiracles homeobox 1)
- MYLK (myosin light chain kinase)
- SRF (serum response factor)
- PLXNB3 (plexin B3)
- OR1D2 (olfactory receptor family 1 subfamily D member 2)
- CD3D (CD3 delta subunit of T-cell receptor complex)
- ADORA1 (adenosine A1 receptor)
- CROCCP3 (CROCC pseudogene 3)
- IFIT1 (interferon induced protein with tetratricopeptide repeats 1)
- STAT4 (signal transducer and activator of transcription 4)
- TPSG1 (tryptase gamma 1)
- ADRA2B (adrenoceptor alpha 2B)
- KCNK2 (potassium two pore domain channel subfamily K member 2)
- HROB (homologous recombination factor with OB-fold)
- PYHIN1 (pyrin and HIN domain family member 1)
- TSNAXIP1 (translin associated factor X interacting protein 1)
- CUZD1 (CUB and zona pellucida like domains 1)
- ATP2A1 (ATPase sarcoplasmic/endoplasmic reticulum Ca2+ transporting 1)
- OMG (oligodendrocyte myelin glycoprotein)
- PLD1 (phospholipase D1)
- CPNE7 (copine 7)
- LY6G6C (lymphocyte antigen 6 family member G6C)
- CEACAM1 (CEA cell adhesion molecule 1)
- IRS2 (insulin receptor substrate 2)
- KIF1C (kinesin family member 1C)
- F2RL3 (F2R like thrombin or trypsin receptor 3)
- A2M (alpha-2-macroglobulin)
- TSGA10 (testis specific 10)
- CFHR4 (complement factor H related 4)
- COL10A1 (collagen type X alpha 1 chain)
- HTR4 (5-hydroxytryptamine receptor 4)
- CTNS (cystinosin, lysosomal cystine transporter)
- PAK5 (p21 (RAC1) activated kinase 5)
- MEGF6 (multiple EGF like domains 6)
- CASP1 (caspase 1)
- DMWD (DM1 locus, WD repeat containing)
- RBM34 (RNA binding motif protein 34)
- ARG1 (arginase 1)
- PTPRD (protein tyrosine phosphatase receptor type D)
- SRC (SRC proto-oncogene, non-receptor tyrosine kinase)
- REM1 (RRAD and GEM like GTPase 1)
- DGCR8 (DGCR8 microprocessor complex subunit)
- GPRIN2 (G protein regulated inducer of neurite outgrowth 2)
- PTCH1 (patched 1)
- SPART (spartin)
- CPLANE2 (ciliogenesis and planar polarity effector complex subunit 2)
- SP1 (Sp1 transcription factor)
- SAYSD1 (SAYSVFN motif domain containing 1)
- KIAA0319 (KIAA0319)
- NUP188 (nucleoporin 188)
- CD200 (CD200 molecule)
- TMEM40 (transmembrane protein 40)
- PARP3 (poly(ADP-ribose) polymerase family member 3)
- ELOVL5 (ELOVL fatty acid elongase 5)
- SLC24A1 (solute carrier family 24 member 1)
- COQ8B (coenzyme Q8B)
- PGGHG (protein-glucosylgalactosylhydroxylysine glucosidase)
- KCNIP1 (potassium voltage-gated channel interacting protein 1)
- FRMD8 (FERM domain containing 8)
- SGK2 (serum/glucocorticoid regulated kinase 2)

Decreased expression (99):
MED9 FUZ POLR1F GPT ZSCAN2 UNC119 SEMA4D TONSL PMEL ADM PLEKHA2 LHX1 CD80 LZTS3 WDR4 CPSF7 EFNA3 AMPD1 TMPRSS2 PIM2 SLC43A1 KAZALD1 PLCD1 ATG16L1 MTCP1
EPHX2 CHM FGF4 AKR1B1 NFKBIL1 UBQLN4 TGFBR1 GPR19 OVOL1 OVGP1 STARD8 H3C6 IGFBP6 UBXN6 ABCA12 MPP3 SPON2 ZDHHC14 PLD3 CALML5 ZBED1 ARRB1 DSCAM CDKN2D TRAF6
PCDH17 H4C5 GPR143 B3GALT4 GPATCH3 ROM1 EHMT1 ZNF41 COPZ2 FAM204A TRAF4 GTF2I RGS2 SCYL2 PLAAT4 SLCO2A1 GLB1L CSAD C4BPA STRA6 TBL1Y ADPRM IGSF1 NXPE3 ALG12
TRIM25 NOCT DAPK3 LINC03124 GPR21 PTPRS POLR3D DGKE MRM1 WFDC2 ZNF862 BTBD8 AGPAT3 DHX38 ZNF639 EMID1 AMH TRIM21 GMPR P2RY6 HDAC5 PREX2 NFKBIB NPM3
